# BRD-K50168500_canertinib_A375_24_h_3.33_um

Organism: Homo sapiens
Source: Harmonizome dataset LINCS L1000 CMAP Signatures of Differentially Expressed Genes for Small Molecules
Set type: small molecule perturbation
Association: gene-small molecule associations by differential expression of gene following small molecule perturbation
Measurement: gene expression by L1000 assay

Increased expression (54):
1060P11.3 AKR1C1 ALAS1 ANO10 ASNS ATF3 BAG3 BTG1 BTG2 CDKN1A CHI3L1 COMT CTTN DDIT3 EGR1 GDF15 GPNMB GPR137B HLA-DQA1 HMOX1 HTATIP2 ID2 ID3 IGHD IGHM
ISG20 MAGEA3 MAGEA6 ME1 MME NEAT1 NR3C1 NRCAM NUPR1 PCK2 PHYH PIR PLA2G2A RARRES1 REG1A RGS1 RRAGD RUBCNL SEL1L3 SLC2A3 SLC3A2 SLC7A11 SPP1 SQSTM1 TCIM
TNFRSF10B TPP1 TRIB3 VEGFA

Decreased expression (45):
AURKA, BUB1, CCNA2, CD24, CD59, CEACAM6, COL3A1, CRIM1, DLGAP5, DPYSL2, DPYSL3, EGFR, ERBB3, ESR1, GPER1, HOPX, IFITM3, IGFBP7, KIF18B, KIF20A, LUM, LYZ, MAD2L1, NUSAP1, PAICS,
PLAT, PNMA2, PODXL, POLE2, RBM47, SEPTIN9, SFRP1, SMC4, SPARC, STMN1, TACSTD2, TGFB1, TJP2, TM4SF1, TMSB15A, TNS3, TOP2A, TPM1, TSPAN13, VOPP1
